Organism: Homo sapiens
Source: BioGRID ORCS
Library: Brunello (human) (CRISPRn, knockout, Cas9)
Format: Pool, positive selection
Genes scored: 19114
Analysis: MaGeCK
Hit criterion: Score.1 (FDR) < 0.25
Study: Grodzki M (2022), PMID 35086559

Hits (18):
- TP53 (tumor protein p53): FDR 0.00124
- LYSET (lysosomal enzyme trafficking factor): FDR 0.00124
- EDC4 (enhancer of mRNA decapping 4): FDR 0.00124
- TLNRD1 (talin rod domain containing 1): FDR 0.00297
- NAGPA (N-acetylglucosamine-1-phosphodiester alpha-N-acetylglucosaminidase): FDR 0.014
- TBC1D7 (TBC1 domain family member 7): FDR 0.0431
- DNM2 (dynamin 2): FDR 0.0526
- SLC30A1 (solute carrier family 30 member 1): FDR 0.0629
- URAD (ureidoimidazoline (2-oxo-4-hydroxy-4-carboxy-5-) decarboxylase): FDR 0.0629
- ITFG2 (integrin alpha FG-GAP repeat containing 2): FDR 0.0905
- SLC33A1 (solute carrier family 33 member 1): FDR 0.106
- RCE1 (Ras converting CAAX endopeptidase 1): FDR 0.106
- ALG5 (ALG5 dolichyl-phosphate beta-glucosyltransferase): FDR 0.106
- RFXAP (regulatory factor X associated protein): FDR 0.109
- ERGIC3 (ERGIC and golgi 3): FDR 0.109
- PDIA6 (protein disulfide isomerase family A member 6): FDR 0.12
- DECR1 (2,4-dienoyl-CoA reductase 1): FDR 0.163
- PLEKHH3 (pleckstrin homology, MyTH4 and FERM domain containing H3): FDR 0.228

Screen: Increased resistance to virus in HEK293T/ACE2, Virus: SARS-CoV-2 (Strain UF-1) 0.1 MOI
A genome-wide CRISPR screen was carried out in HEK293T-hACE2 cells to identify host factors required for SARS-CoV-2 infection.|(File 6 HEK SARS_Reinfection_ext_0.1: MAGeCK HEK293T-Ace2 SARS-CoV-2 High MOI 0.1 re-infection extended day 10 (d 23 total))
Cells: HEK293T/ACE2 (Embryonic Kidney Cell Line)
Setup: Virus Exposure, 23 Days, Virus: SARS-CoV-2 (Strain UF-1) 0.1 MOI
Phenotype: response to virus
